Set: CRCGN009_HEPG2_24H:F01
Species: Homo sapiens
Database: Harmonizome dataset Carcinogenome Chemical Perturbation Carcinogenicity Signatures
Description: potassium 1h-indol-3-yl sulfate 21.71 um perturbation at 24 h in HEPG2 (Carcinogenome)
Set type: small molecule perturbation
Association: gene-small molecule perturbation associations by differential expression of gene following small molecule perturbation
Measurement: gene expression by L1000 assay

Increased expression (108):
TXNRD1 ABHD4 GNAI1 HMOX1 SQOR CHMP6 CNPY3 RAP1GAP MVP ABCB6 ALAS1 SORBS3 ANO10 MAP7 ZFP36 SQSTM1 CTSL RRS1 CBR3 INPP1 GCLM RPS6KA1 CIAO3 INPP4B LPGAT1
FOSL1 BACE2 HERC6 KEAP1 E2F2 MNAT1 CGRRF1 NUCB2 PNKP RAB11FIP1 NANOS3 STX1A PRR15L BMP4 STAP2 TIPARP BAG3 SRC RFNG STX4 FAIM GSTZ1 PFKL TPRA1 CBR1
GPER1 POLD4 TBC1D10C ANO1 KLHL21 DUSP6 PSMB8 BYSL RRAGA ZW10 HGS HSPA1A BAMBI NQO1 ID2 RSU1 CCP110 MINDY1 HSD17B11 NSMAF CDC42BPB TRIM16 GPC1 ATG3 MLLT11
TRPC4AP ACOT9 ALDH3A1 RALB MAPKAPK5 INTS11 ETS1 FCHO1 EIF2B2 MMP2 MGAT4B PPARG RCBTB1 CORO1A AXIN1 TENT4A TIMP2 PRKCD UBR2 DYNLT3 NUDT9 NPDC1 GBE1 CYTH1 ABL1
CYP4F11 BCR GCLC CYCS AP1B1 UBE2A CENPB BDNF

Decreased expression (121):
PLEKHJ1, DNM1L, PECR, GNAS, PSRC1, CCNB2, CDK1, ZNF586, SLC35F2, ZMIZ1, POLE2, NT5DC2, TOP2A, NIPSNAP1, ALDOC, MELK, CDC20, CCNA2, PCCB, COPS7A, AURKB, YKT6, HERPUD1, HMGCS1, UBE2C,
HMGA2, NGRN, PLK1, GLOD4, ITFG1, ADI1, RNF167, POLR1A, STMN1, MYBL2, PGM1, NUP85, TCEAL4, ISOC1, SUV39H1, KDM3A, TSEN2, MED21, SLC7A5, PROS1, LSM5, ZNF274, CAPRIN2, TLR4, TRIB3,
E2F5, B4GAT1, TLCD3A, SLC25A13, HAT1, OXA1L, CENPE, ICAM3, BIRC5, FCHSD2, RPA3, FGFR4, SERPINA7, TRAP1, BNIP3L, COG7, DERA, FDFT1, ZNF43, TIMM9, KNTC1, NCAPD2, POLR2I, C2CD5, LSM6,
YARS2, AKR7A2, ZNF813, MKNK2, HMGN2, EGR1, MRPS16, AMDHD2, PXMP2, ENOPH1, PGAM4, MYLK, MAP4K4, ATP5ME, MRPS2, GNG5, ARID3A, TCTN1, SESN1, POP5, OSGEPL1, KIF14, TMEM258, PIM2, RPIA,
TUBA3E, SNRPF, PSMG1, UGGT2, TIMM23, ZNF528, LOC122539214, IL24, ATP6V0B, ZNF573, CCNF, CHEK2, ZNF761, PEG10, CDK4, CCNH, PKIG, CCDC85B, MMD, FBXL12, EMC6
